Gene list: transfection with siRNA targeting metastasis suppressor CD82 GSE53668 mcf7:238
Species: Homo sapiens
Database: Enrichr library MCF7 Perturbations from GEO
Study: GSE53668
Set type: genes differentially expressed in MCF7 cells after a perturbation
Resource: http://www.ncbi.nlm.nih.gov/geo/

Up-regulated or higher (363):
ABRACL, ADIPOR1, ADRM1, AGR3, AHCY, AHSA1, ALDOA, ANAPC13, ANXA2, ANXA5, AP1S1, AP2M1, APEX1, APRT, ARF3, ARF4, ARMCX1, ARPC1A, ARPC1B, ATIC, ATP5F1B, ATP5F1E, ATP5MC2, ATP5MC3, ATP5ME,
ATP5MJ, ATP5PF, ATP6AP1, ATP6V0B, ATP6V0D1, ATP6V1F, ATRAID, ATXN7L3B, AUP1, B2M, BAG3, BAMBI, BCAP31, BCAS3, BLVRB, BRK1, BZW1, C19orf33, C1D, C1QBP, CA2, CCT3, CCT7, CD63, CDH1,
CDIPT, CDKN1B, CEBPB, CELSR2, CERS2, CHCHD1, CHCHD2, CIAO2A, CIB1, CLDN7, CLIC1, CMC1, CNIH1, COPZ1, COX14, COX5B, COX6A1, COX6B1, COX7A2, COX7A2L, COX7B, COX8A, COXFA4, CSNK2B, CSRP1,
CSTB, CUTA, CXXC5, CYC1, CYFIP1, CYP1B1, CYSTM1, DAP, DDB1, DDOST, DERL1, DNAJB11, DNAJB6, DPM1, DSTN, DYNLL1, DYNLT1, EDF1, EEF1B2, EEF1D, EEF2, EIF3CL, EIF3G, EIF3I, ELOC,
EMP2, ENOPH1, ENSA, ERH, FBP1, FIS1, FTH1, FTH1P5, FTL, FUCA2, FXYD3, G6PD, GABARAPL2, GCSHP5, GFUS, GHITM, GNB2, GNG10, GNG5, GOLPH3, GPI, GPX4, GSTO1, H2AC19, H2AC6,
H2BC12, H2BC12L, HIGD2A, HILPDA, HINT1, HSD17B10, HSPA1A, HSPA8, ID1, INSIG1, IRF2BPL, ISCA2, ISCU, ISG15, ISOC1, JPT1, JUP, KDELR2, KIAA1191, KLF10, KLF4, KPNA2, LAMTOR1, LAMTOR5, LAPTM4A,
LASP1, LOC100129361, LOC100506847, LOC728825, LXN, LYRM1, MAGED1, MAL2, MARCKSL1, MDH2, MFSD1, MIF, MKNK2, MLPH, MMADHC, MREG, MRPL10, MRPL14, MRPL33, MRPL36, MRPL49, MRPS24, MRPS28, MT-CO3, MT1HL1,
MT1X, MT2A, MTCH1, MYC, NAA38, NAA50, NANS, NAXE, NDUFA1, NDUFA13, NDUFA3, NDUFB11, NDUFB2, NDUFB4, NDUFB9, NDUFC1, NDUFS8, NEDD8, NHERF1, NHP2, NOP10, NOP53, NORAD, NPTN, NQO1,
NRAS, NUDT19, OAZ1, P4HB, PAPSS2, PARD6B, PARK7, PCBP1, PDLIM1, PDZD11, PEDS1, PEDS1-UBE2V1, PFDN4, PFDN5, PFN1, PGAM1, PHB1, PHB2, PHLDA2, PNMA1, POLE3, POLR1D, POLR2H, POLR2I, POLR2J,
PPA1, PPIB, PPP1CA, PPT1, PRDX1, PRDX4, PRDX5, PRDX6, PRELID1, PRMT6, PRR13, PSAP, PSMA6, PSMB3, PSMB5, PSMC4, PTP4A1, PTP4A2, PTTG1IP, PUF60, QARS, RAB10, RAB25, RAB5IF, RAP2C,
RHOA, RHOC, RHOD, RHPN2, RNASEK, RNFT1, RNPEP, RPA3, RPL19, RPL22L1, RPL23, RPL29, RPL36, RPL4, RPL8, RPLP0, RPN1, RPS13, RPS14P3, RPS26, RPS5, RPS8, RPS9, RRAGA, RTN4,
S100A10, S100A11, S100A16, S100P, SCAND1, SDC4, SDCBP, SEC23A, SEC23B, SEC61B, SELENOS, SEMA3C, SERINC5, SERP1, SERPINA3, SF3B5, SLC25A24, SLC25A32, SLC25A6, SLC35B2, SLC38A6, SMG1P5, SMIM26, SMS, SNHG8,
SNX3, SOD1, SPCS1, SSNA1, SSR2, SSR4, ST13, STRA13, STUB1, SUMO2, SUPT4H1, SYBU, SYNGR2, SYPL1, TACSTD2, TAX1BP3, TIMP1, TKT, TM9SF2, TMBIM4, TMBIM6, TMED2, TMEM147, TMEM14A, TMEM14B,
TMEM14C, TMEM205, TMEM258, TMEM64, TMSB10, TNFRSF12A, TOB1, TOMM5, TOMM6, TPBG, TPD52L2, TPI1, TPRG1L, TRIM16, TRMT112, TSPYL1, TSPYL4, TST, TUBA1A, TUBB, TUFM, TXN, UBA2, UBE2S, UBE2V1,
UGDH, UQCR10, UQCR11, UQCRFS1, USP32P2, UXT, VAMP8, VPS25, WSB2, XBP1, YBX1, YWHAG, ZNHIT1

Down-regulated or lower (237):
TUBG1, PTBP3, NBPF15, HMMR, HSPD1, RPS20, EIF3E, PRR11, HNRNPA1, ALYREF, RPS4X, RPS7, ARL6IP1, DDX1, SUPT16H, NCAPG2, RPS3A, BRI3BP, HUWE1, EIF4A2, MRFAP1, H3-3B, MT-ND2, MTMR4, ATP6V0E1,
CS, HMGN2, SRP9, ANP32E, GGCT, NUCKS1, LUZP6, SYTL2, SNHG1, CEP55, HSP90AA1, POLR2G, EIF3H, TUBD1, ATP5MK, ACTG1, HAUS1, YME1L1, CCT6A, GCH1, TBCA, HNRNPA3, HNRNPA2B1, RBBP8, SRP14,
DDX21, TTC3, EPS8, ANP32A, CCDC47, KIF5B, CALM2, HAT1, EIF2S2, RPL21, SMC4, RSRC2, XPOT, C14orf119, ATAD2, DCTN6, NDUFB3, RPS2, NET1, RBBP7, DLGAP5, TPT1, GLO1, KARS1, TOPBP1,
TUBA1C, ILF2, RRM1, LUC7L3, LRP11, DEK, PDCD10, GNL3, GNPNAT1, MBD4, NOL11, RPS15A, NPM1, EIF4A1, IDH1, VBP1, AGR2, HNRNPAB, NBPF14, SNRPA1, PRC1, DHX15, PCLAF, C2CD5, HIF1A,
ZWINT, NACA, RPL30, HMGB3, RAD23B, H2AZ1, MT-CO1, PPIA, RPL32, NUP107, PDIA6, RPL41, PSMA4, SSB, RFC4, RPL36A, CLTC, NDUFS5, PSMC6, PRKAR1A, UBXN4, LDHA, KIF20A, RPSA, HMGB1,
HEXB, ADAR, NBPF9, EPRS1, CDK1, DBF4, RPL37A, EEF1A1P9, NDUFB5, SF3B1, DKK1, MAPK6, TUBA1B, ZFYVE21, USP1, DLD, TFF1, RTRAF, PTMA, CCDC59, MELK, RAD51C, MPHOSPH10, CSDE1, NUSAP1,
H3P6, NAE1, MALAT1, PBK, RPL39, SGO2, PAICS, SUMO3, BMI1, RCC2, TRIM37, HMGN1, ZC3H11A, SLIRP, RPS18, ITGAV, DKC1, RPS21, RPS24, RPL12, HNRNPA1P10, SMC3, RPF2, RPL13AP6, THOC2,
KTN1, BAZ1A, ASPM, TMSB4X, H4C3, ZNF146, ANLN, SET, TDP2, MIR21, BUB1B, SLC39A6, COX6C, EEF1A1, CEBPZ, TOP1, IARS1, TPR, MT-CO2, TOP2A, DBI, RASEF, DNAJC2, YWHAQ, RPL34,
HSPB1, ARPC3, GPD1L, KPNB1, ZWILCH, GFRA1, TSPAN13, CDK2AP1, RPS17, NOP58, BCLAF1, RPS6KB1, RPS23, SLC25A5, RBM25, HMGB2, RPL23A, ZC3H15, KRT18, SEM1, HNRNPH1, NBN, GMNN, GAPDH, BPTF,
RPL6, CBX1, CSE1L, IDI1, HSP90B1, BRIP1, PRPF40A, HMGN3, PSMD12, BCAS2, RPS27, EIF5
